Organism: Mus musculus
Source: Enrichr library HDSigDB Mouse 2021
Set type: gene signatures collected for Huntington's disease research
Resource: https://www.hdinhd.org/

Genes (419):
Mark1, Gucy1b1, Pcdh7, Crispld2, Abi3bp, Evc, Cntln, Zcchc3, Loxl2, Lamc1, Lynx1, Nrxn1, Dact3, Ephb3, S100a11, Fam180a, Adcyap1r1, Pcdhb18, Rtn4rl2, Prss23, Spry1, Plekhg2, Slc25a36, Fbln7, Cd200,
Sparc, Eln, Wfdc1, Sema3d, Ptprs, Pdgfd, Ntn1, Adamts14, Epb41l1, Trib2, Fstl1, Col6a1, Colec11, Tnfrsf11b, Gucy1a1, Pcdh18, Ccdc3, Il34, Tcaf1, Adgrl1, Ccn2, Fkbp9, Vsig10, Serpinh1, Numbl,
Plscr4, Aif1l, Ripor3, Tead2, Zfpm2, Tgfb1i1, Lhx2, Ncs1, Thsd7a, Csrp1, Col4a5, Reln, Zmynd15, Rhoj, Tagln, Col3a1, Adamtsl2, Slc2a10, Tmem231, Cuedc1, Spry2, Prkar2b, Fbln5, Cd34, Ablim2,
Plod2, Eya4, Bmp4, Pbxip1, Ngf, Cygb, Gfpt2, Cavin3, Flna, Kcnip3, Postn, Capn6, Efemp1, Lum, Ggt5, Tnc, Dtx3, Ptk7, Adamts9, Klhl29, Fam171b, Srpx2, Syde1, P3h4, Angptl7,
Nck2, Gpsm1, Antxr1, Mxra7, Mlph, Sobp, Ecm2, Alcam, Ptprt, Pknox2, Sema6c, Rerg, Pdgfra, Ecm1, Palm, Il17rd, Itga11, Rem1, Pam, Dync2li1, Plagl1, Gpx3, Ppic, Ehd2, Angptl6,
Tspan3, Rhoc, Tnfrsf21, Vgll3, Tmsb10, Igfbp3, Ints6l, Dkk3, Col5a1, Cdk14, Itga8, Itgbl1, Esm1, Clip3, Col6a2, Emp1, Adamtsl4, Zfp37, Tenm4, Gria4, Sytl2, Bgn, Kctd17, Heyl, Gpr153,
Bmp5, Pmepa1, Gpx8, Adamts2, Cercam, Aph1b, Lpar4, P3h3, Epdr1, Itm2a, Cbx6, Usp11, Mamld1, Ednra, Mmp2, Robo2, Pamr1, Megf6, Pkia, Bambi, Gabrq, Auts2, Cadm3, Dlg4, Adamts10,
Gpc6, Adamts5, Adra2b, Cysltr1, Dcn, Grk3, Myl12b, Cacnb3, Cyp1b1, Efemp2, Rhob, Dpep1, Mrc2, Crtap, Src, Irag1, Rbms3, Pdlim2, Dennd2a, Mcub, Klhl13, Plxdc2, Atp8b2, Papln, Angpt1,
Hlx, Pth1r, Slc24a3, Ptgfrn, Gjc2, Gdf2, Stk39, Cacna2d1, Epha3, Gjc1, Rtn1, Adora2a, Sgce, St3gal2, Tril, Gpat2, Sfxn3, Cx3cr1, Phldb1, Creb3l1, Htra1, Col14a1, Igsf10, Islr, Kcnj5,
C1qtnf2, Adamts13, Enc1, Snhg18, Pcolce, Mgat3, Prag1, Itgb8, Hand2, Naalad2, Wtip, Septin4, Prkg1, Kdelr3, Prom2, Ccdc68, Arvcf, Abcc9, Selenom, Myadm, Col1a2, Susd2, Csnk1e, Plekhh2, Thbs1,
Prmt2, Zdhhc1, Des, Pdp1, Rcn3, Pkd2, Gli3, Pfkp, Cpxm1, Apbb1, S100a6, Cx3cl1, Sod3, Pygm, Svep1, Eps8, Cib3, Sdk2, Kcnj2, Adamtsl3, Tgfb2, Prelp, Aff3, Col1a1, Igf1r,
Ctsk, Frmd6, Loxl1, Cdc42ep3, Rtl6, Podn, Obsl1, Clstn1, Mxra8, Rragd, Gnb5, Tagln2, Casp12, Gsg1l, B4galt2, Adm, Ak1, Col16a1, Pard6g, Smoc2, Mfge8, Olfml3, Frem1, Scube1, Pde1a,
Armcx2, Gdf10, Fgd1, Thbs3, Matn2, Smtn, Eml1, Dcbld2, Igfbp7, Vim, Wnt4, Lrrc49, Fxyd6, Afap1l2, Col5a2, Fhl2, Tnxb, Hhip, C1qtnf7, Adam15, Adcy5, Col6a3, Adamts15, Astn2, Mfap4,
Dpt, Pdgfb, Disp2, Prrg3, Tcf21, Ltbp1, Rnf122, Glis3, Slco3a1, Foxf1, Anxa1, Atp1b2, Lyve1, Art4, Ltbp3, Fhl1, Anxa2, Timp2, Ptpn13, Tulp3, Vstm4, Emp2, Myl9, Adcy2, Trim16,
Art3, Grhl3, Cit, Sparcl1, Sox4, Pdgfrb, Lamb1, Calhm5, Dagla, Fkbp10, Angptl2, Snai1, Evc2, Frzb, Thbs2, Ano1, Tuba1a, Spsb1, Ddr1, Cacna1a, Unc5b, Col8a1, Cavin1, Ccdc102a, Gria3,
Mamdc2, Gdf6, Ngfr, Cnn2, Mmp17, Col4a6, Cpz, Mylk3, Ccbe1, Slc25a4, Csdc2, Lgi2, Syt9, Anxa5, Dzip1l, Pik3ip1, Ogn, Gsn, Dbn1, Lepr, Klhl23, Daam2, Cd63, Cachd1, Lama2,
Tgfb3, Epha7, Fbln2, Tgfbi, Tmem119, Tbx20, Ereg, Ndn, Clip2, Gabra3, Slc6a7, Mapk8ip1, Elapor1, Lpar1, Ro60, Phlda3, Afap1, Bex3, Adcy3

Gene list: Liver RNA M28 Module (Skyblue) PMID26900923
Study: PMID:26900923
